Organism: Homo sapiens
Source: Enrichr library Drug Perturbations from GEO
Set type: genes differentially expressed after treatment with a drug or compound
Resource: http://www.ncbi.nlm.nih.gov/geo/

Up-regulated or higher (374):
CDK5RAP2, SEPTIN5, AGO2, JAM3, RAB5B, BAG3, FAM169A, CXCL5, PPP3R1, PRF1, TKTL1, THAP1, AAMP, NRIP3, GGH, PPP1R15A, TFPI2, RPS11, DHCR24, TIMP1, NSMF, EPHX1, DNAJB1, RIOX1, EGR1,
MITF, CLIP2, PI3, TFPI, CXCL8, IL19, IL32, NQO1, MRC1, GNG11, KYNU, CCL8, CD59, HBEGF, CCL7, ADGRG2, EGF, CRIPT, WBP2, MMD, CDKN1A, NCK2, KCNJ15, HSPA13, UBE2M,
PSPH, ELMO1, TMED1, ITGAX, MAFF, DNAJB4, DSPP, ZNF185, EGR2, CALR, SETP4, SQLE, PNKP, ZNF580, PLIN2, H1-2, LAIR2, GSR, RASAL1, ATF3, CDS2, ACOT13, HPCAL1, G6PD, VNN2,
F7, KATNBL1, MIR22HG, DNM3, PRPF39, FCAR, F3, H2AC6, IK, TRIM58, SLAMF7, MAP3K8, HS1BP3, THBD, RP2, GCLM, AKR1C3, CMAS, ITGA2B, ADM, PPARG, SGSH, DUSP8, VPS9D1, ZNF804A,
TTLL4, NAMPT, CAMK2N1, SLAMF8, OLFM4, GMPR, TGFBR3, SF3A2, SLC26A2, H2BC21, LTBP1, AGPAT1, NUP58, KLF10, PTGS2, ATG2A, TMEM38B, SLC31A1, INHBA, ZDHHC11, LRRC31, RGL1, SERTAD3, VNN1, SPARC,
FABP4, ICAM5, OGDH, TNFSF4, TRIM16, AQP9, LTBP3, DHRS9, CTSD, JARID2, CCL2, SGK1, EDNRB, SLC12A8, CYP1B1, EHD3, TXN, HAMP, TNF, DNAAF11, FEM1C, GNAZ, CXCL2, HPSE, KEAP1,
OAZ2, XK, MFAP3L, APOBEC3B, MCOLN1, H2AC11, TMEM158, TAF12, KLRC1, H2BC4, TDO2, PROS1, MSL2, HSPA1A, HNRNPH2, MAP3K20, SLC24A3, GBE1, ABCC1, DMTN, SNN, BHLHE41, GABARAPL1, MAPK6, NUMB,
AREL1, S100P, NEAT1, R3HDM4, ZNF532, HSPB1, POLR2D, SELP, TGFB1I1, SSBP3, GCLC, DUSP6, RNF19B, PLEKHO2, S100A8, CRIM1, EMP1, G0S2, NAP1L3, JAKMIP2, SLIRP, PDK4, SERPINB2, TNFAIP2, GUCY1B1,
SLC25A11, MYL9, CCL3, NKG7, FLVCR2, ERO1A, TMEM255A, KLHL5, ETNK1, PUS7, CYP27A1, AKIRIN2, FAXDC2, SFXN3, PHLDA1, DUSP5, CDC42SE1, PLGLA, CXCL3, FSTL1, SLC31A2, SNX24, SERPINE1, WIPI1, KMO,
H2AC19, CLU, SLC7A11, GAS2L1, MLLT11, HSDL2, TSC22D1, PLA2G7, TNIP3, FDXR, CES1, TLN1, GRINA, CDC42BPB, RPL23, TAGLN2, MARCHF2, WNT5A, BAHD1, IL12B, MTA1, TIPARP, AKR1C2, SLC25A20, IGF2BP2,
FOLR1, LOC100506935, NAP1L2, NACC2, PPBP, HYOU1, TSPAN14, KDM3B, HES1, PDLIM2, ADIPOR1, VPS37C, MYLK, PINLYP, IRGQ, SPINK1, F13A1, MGLL, TJP2, KIR2DL4, P2RX1, EREG, ARHGAP6, STK10, GTPBP2,
ATP13A3, STXBP1, ADORA2B, PRRC2A, JRKL, CBR3, NXPE3, AHSP, ADSS2, IL24, SLC61A1, MAP7D1, GSTM3, PIR, KIF1B, ZNF468, FOSB, HGS, ENDOD1, PDGFC, TXNRD1, CDKN3, TRIB1, ACADVL, DUSP2,
NRGN, LSR, XIST, IER5, TDP2, CAPN15, FFAR2, EVA1B, CHUK, C5AR2, JUND, CD180, HBD, TUBB1, PRKAR2B, MORC4, CSF2RB, RTN1, CDCA4, UBE2J1, CD7, RHOB, TTC33, H2BC8, ATP1B1,
PTP4A1, ACVR1, CCRL2, KDM6B, FUCA1, ALOX12, CTTN, PF4V1, PSENEN, CDC37L1, DNAJB9, ASMTL, LOC100507328, SOWAHC, ASAP2, FAM131A, PLPP3, COX17, CAPZA2, SDC4, HSPA1B, AKAP12, CXCL1, CHST7, ZYX,
CCR1, TREM1, NUTF2, TOPORS, MBOAT7, CLIC3, PELI2, CD69, AKR1C1, CXCL6, ME1, CKS2, DNAJC6, NEK4, PMAIP1, LPAR1, KCTD5, CHSY1, ZEB2, NFE2, CLEC1B, SLC30A6, WASF3, IL1B

Down-regulated or lower (226):
IGLC7, PROC, LTBP2, GPNMB, CASP5, RPS4Y1, PDCL3P4, HLA-DPB1, GRN, TRAF5, CST6, BTN3A1, HNRNPA2B1, TLR8, CFDP1, FCGBP, ADORA3, CARD9, LILRA3, SERPINA1, NPIPB3, GTF2H3, GASK1B, CTSH, ARHGEF10L,
VAMP8, LAMP3, CLEC10A, HLA-DPA1, GUSBP3, CPVL, CD1D, ANOS1, C3AR1, IGHG2, BCL11A, PRR11, SLC39A8, ALDH2, CR2, TRMT2B, KCNMB1, PHB2, ZNF91, POLD2, FGL2, RNF125, CD302, PDIA3, GATC,
SLC2A5, TNFSF13, RALGPS2, CD101, MARCHF1, CFD, PLAU, IL18, HHEX, CD19, HLA-DQA1, HLA-DRB5, ASGR2, LOC100133583, LOC100510495, TLR7, RPL15, LOC100510692, TGM5, HLA-DMB, RASGRP3, SORL1, VPREB3, CST3, LMO2,
LST1, MBTD1, PMP22, CD79A, PECAM1, S100A4, ZNF160, TTTY15, SLC16A10, ATM, S100A6, HLA-DOB, CD24, PAX5, VSIG4, POLR1B, PARP8, ELL3, MT1H, SNRPN, SYT17, HLA-DMA, ITGA4, IFI44L, KCTD12,
SPRY1, PKIG, RNASE4, MRPL3, NID1, LY86, GATM, CA2, SMA4, HLA-DRB3, HIRA, BLNK, MS4A6A, HMGB2, OFD1, TGDS, USP9Y, CPA3, LOC100505584, SP140, HLA-DRA, SH3BP4, NINJ2, FCER1A, NEIL1,
MN1, BANK1, CSF3R, RPL10A, MNDA, CD74, STAP1, TGFBI, FBXW12, TCF4, METTL25B, MT1HL1, COL9A3, P2RY14, KPNA5, SERPINF1, CD79B, ABCB4, AOC1, CXCL10, YBX1, ZNF721, CCR2, UBD, FCN1,
ANXA4, CD37, TUT4, KDM5D, SMAD7, OTULINL, IGLL3P, HLA-DRB1, RBMX, MS4A1, ZNF652, CD200, SCN3A, TNFRSF10C, IDO1, ENTPD1, MT1E, RNASE2, IRF8, PABPC3, CYAT1, MT1M, HTRA1, TCL1A, FCGR2B,
POU2AF1, CD33, MT1F, SIDT1, SPP1, PPT1, PAK1, JPT1, TM6SF1, NPIPB5, AGPAT5, HAUS2, HLA-DQB1, ARL6IP5, ALOX5, CCNT1, EIF3L, RPL4, CD72, FN1, GCNT1, UCHL3, LY9, RNF146, TMPRSS6,
DPEP2, PADI2, PRPF8, OLFML2B, EPS8, RPL6, AUTS2, APEX1, DDX3Y, EIF2D, S100A10, RASSF4, IGHA2, IGLV1-44, INTS8, NFKB1, ABCB1, GAL3ST4, LAP3, A2M, ADAM28, TBL1XR1, NRG1, C3, RAN,
CAPG

Gene list: 1,2,4-BENZENETRIOL 10787 human GSE7664 sample 3535
Study: GSE7664
